# CPC006 HCC515 6H-pnu 74654-80.0

Organism: Homo sapiens
Source: Enrichr library LINCS L1000 Chem Pert
Set type: genes differentially expressed after treatment with a drug or compound
Resource: https://clue.io/

Up-regulated or higher (27):
PAX8, PHGDH, BMP10, ZWINT, PSORS1C2, MELK, DICER1, DNAJC4, DPYD, HSPH1, DMWD, CHCHD7, HSP90B1, C5, GUF1, UGDH, LOXL1, IGHM, ALG8, IL6ST, AKAP13, EPOR, PGAM1, CD80, ITGA7,
RPS6KB1, ADSL

Down-regulated or lower (15):
ACSBG1, AMDHD2, ARL4C, KLK13, CSF2RA, B3GALT1, BCL7A, OGFOD3, FCHO1, HLA-DMA, TMEM267, HAUS7, LINC00574, HCN2, CDH6
